# 8-Hydroxyquinoline_SW 1088

Organism: Homo sapiens
Source: Harmonizome dataset Tahoe Therapeutics Tahoe 100M Perturbation Atlas
Set type: drug perturbation
Association: gene-drug perturbation associations by differential expression of gene following drug perturbation
Measurement: gene expression by RNA-seq

8-Hydroxyquinoline perturbation in SW 1088 cell line (Tahoe Therapeutics)

Increased expression (100):
- IGFBP3 (insulin like growth factor binding protein 3)
- TGFBI (transforming growth factor beta induced)
- NRXN3 (neurexin 3)
- VCL (vinculin)
- CDH13 (cadherin 13)
- COL5A1 (collagen type V alpha 1 chain)
- PSD3 (pleckstrin and Sec7 domain containing 3)
- GLIS3 (GLIS family zinc finger 3)
- HSP90B1 (heat shock protein 90 beta family member 1)
- NAV1 (neuron navigator 1)
- PRSS23 (serine protease 23)
- HSPA5 (heat shock protein family A (Hsp70) member 5)
- SEMA5A (semaphorin 5A)
- EGFR (epidermal growth factor receptor)
- RAD51B (RAD51 paralog B)
- RABGEF1 (RAB guanine nucleotide exchange factor 1)
- PTPN14 (protein tyrosine phosphatase non-receptor type 14)
- KMT2C (lysine methyltransferase 2C)
- EXT1 (exostosin glycosyltransferase 1)
- INTS6 (integrator complex subunit 6)
- ZSWIM6 (zinc finger SWIM-type containing 6)
- AKAP12 (A-kinase anchoring protein 12)
- SERPINE2 (serpin family E member 2)
- TNS3 (tensin 3)
- MBNL1 (muscleblind like splicing regulator 1)
- ZBTB20 (zinc finger and BTB domain containing 20)
- HMGA2 (high mobility group AT-hook 2)
- F3 (coagulation factor III, tissue factor)
- KYNU (kynureninase)
- OXR1 (oxidation resistance 1)
- ERRFI1 (ERBB receptor feedback inhibitor 1)
- DST (dystonin)
- EFNA5 (ephrin A5)
- FN1 (fibronectin 1)
- PRELID2 (PRELI domain containing 2)
- FNIP1 (folliculin interacting protein 1)
- ITGA2 (integrin subunit alpha 2)
- MACF1 (microtubule actin crosslinking factor 1)
- PICALM (phosphatidylinositol binding clathrin assembly protein)
- RAI14 (retinoic acid induced 14)
- CANX (calnexin)
- GOLGB1 (golgin B1)
- ITPR1 (inositol 1,4,5-trisphosphate receptor type 1)
- DCBLD2 (discoidin, CUB and LCCL domain containing 2)
- VEGFC (vascular endothelial growth factor C)
- GFPT1 (glutamine--fructose-6-phosphate transaminase 1)
- MYH9 (myosin heavy chain 9)
- UTRN (utrophin)
- ASPH (aspartate beta-hydroxylase)
- ZMYND8 (zinc finger MYND-type containing 8)
- FHIT (fragile histidine triad diadenosine triphosphatase)
- RUNX1 (RUNX family transcription factor 1)
- TTC3 (tetratricopeptide repeat domain 3)
- DMTF1 (cyclin D binding myb like transcription factor 1)
- RRM2 (ribonucleotide reductase regulatory subunit M2)
- HERC4 (HECT and RLD domain containing E3 ubiquitin protein ligase 4)
- SMC4 (structural maintenance of chromosomes 4)
- COL7A1 (collagen type VII alpha 1 chain)
- RIN2 (Ras and Rab interactor 2)
- PTPRK (protein tyrosine phosphatase receptor type K)
- RBMS1 (RNA binding motif single stranded interacting protein 1)
- TENT5A (terminal nucleotidyltransferase 5A)
- HNRNPA2B1 (heterogeneous nuclear ribonucleoprotein A2/B1)
- LPP (LIM domain containing preferred translocation partner in lipoma)
- HM13 (histocompatibility minor 13)
- FER (FER tyrosine kinase)
- ASAP2 (ArfGAP with SH3 domain, ankyrin repeat and PH domain 2)
- BIRC6 (baculoviral IAP repeat containing 6)
- WLS (Wnt ligand secretion mediator)
- JPH2 (junctophilin 2)
- SF3B1 (splicing factor 3b subunit 1)
- ASAP1 (ArfGAP with SH3 domain, ankyrin repeat and PH domain 1)
- SRBD1 (S1 RNA binding domain 1)
- HERPUD1 (homocysteine inducible ER protein with ubiquitin like domain 1)
- SPDYA (speedy/RINGO cell cycle regulator family member A)
- TRPC1 (transient receptor potential cation channel subfamily C member 1)
- SBF2 (SET binding factor 2)
- RAPH1 (Ras association (RalGDS/AF-6) and pleckstrin homology domains 1)
- LAMB1 (laminin subunit beta 1)
- NCOR2 (nuclear receptor corepressor 2)
- GNB1 (G protein subunit beta 1)
- DDX17 (DEAD-box helicase 17)
- SPTAN1 (spectrin alpha, non-erythrocytic 1)
- AGO3 (argonaute RISC catalytic component 3)
- MAGED1 (MAGE family member D1)
- AOPEP (aminopeptidase O (putative))
- FMNL2 (formin like 2)
- PDLIM5 (PDZ and LIM domain 5)
- GPATCH2L (G-patch domain containing 2 like)
- RPS12 (ribosomal protein S12)
- VEGFA (vascular endothelial growth factor A)
- DLG1 (discs large MAGUK scaffold protein 1)
- TRIP12 (thyroid hormone receptor interactor 12)
- DPYSL2 (dihydropyrimidinase like 2)
- NBEAL1 (neurobeachin like 1)
- ITGB3BP (integrin subunit beta 3 binding protein)
- FRMD4A (FERM domain containing 4A)
- YEATS2 (YEATS domain containing 2)
- SAMD4A (sterile alpha motif domain containing 4A)
- PARP4 (poly(ADP-ribose) polymerase family member 4)

Decreased expression (100):
- GAPDH (glyceraldehyde-3-phosphate dehydrogenase)
- TMSB10 (thymosin beta 10)
- MT2A (metallothionein 2A)
- UBC (ubiquitin C)
- MT1X (metallothionein 1X)
- COL1A2 (collagen type I alpha 2 chain)
- SDC4 (syndecan 4)
- B2M (beta-2-microglobulin)
- ZC3HAV1 (zinc finger CCCH-type containing, antiviral 1)
- ARID4B (AT-rich interaction domain 4B)
- PDIA3 (protein disulfide isomerase family A member 3)
- COL1A1 (collagen type I alpha 1 chain)
- RTN4 (reticulon 4)
- TXNIP (thioredoxin interacting protein)
- NAMPT (nicotinamide phosphoribosyltransferase)
- ENO1 (enolase 1)
- GRB10 (growth factor receptor bound protein 10)
- SPAG9 (sperm associated antigen 9)
- SPARC (secreted protein acidic and cysteine rich)
- NUCKS1 (nuclear casein kinase and cyclin dependent kinase substrate 1)
- PTMA (prothymosin alpha)
- POTEF (POTE ankyrin domain family member F)
- HLA-B (major histocompatibility complex, class I, B)
- H3-3B (H3.3 histone B)
- B4GALT5 (beta-1,4-galactosyltransferase 5)
- VIM (vimentin)
- EEF2 (eukaryotic translation elongation factor 2)
- COL5A2 (collagen type V alpha 2 chain)
- ANXA5 (annexin A5)
- HS2ST1 (heparan sulfate 2-O-sulfotransferase 1)
- IL6 (interleukin 6)
- WAC (WW domain containing adaptor with coiled-coil)
- WTAP (WT1 associated protein)
- JUN (Jun proto-oncogene, AP-1 transcription factor subunit)
- SLC2A3 (solute carrier family 2 member 3)
- FNDC3B (fibronectin type III domain containing 3B)
- PPFIBP1 (PPFIB scaffold protein 1)
- RPL37A (ribosomal protein L37a)
- TPT1 (tumor protein, translationally-controlled 1)
- FAM13A (family with sequence similarity 13 member A)
- FLNA (filamin A)
- MAP4K4 (mitogen-activated protein kinase kinase kinase kinase 4)
- HSP90AB1 (heat shock protein 90 alpha family class B member 1)
- ZNF292 (zinc finger protein 292)
- KMT2E (lysine methyltransferase 2E (inactive))
- ZNF207 (zinc finger protein 207)
- TOP1 (DNA topoisomerase I)
- FEZ2 (fasciculation and elongation protein zeta 2)
- POLR2A (RNA polymerase II subunit A)
- BASP1 (brain abundant membrane attached signal protein 1)
- FTL (ferritin light chain)
- ERC2 (ELKS/RAB6-interacting/CAST family member 2)
- SRRM2 (serine/arginine repetitive matrix 2)
- PRRC2C (proline rich coiled-coil 2C)
- LONP2 (lon peptidase 2, peroxisomal)
- ITGB1 (integrin subunit beta 1)
- GNAQ (G protein subunit alpha q)
- S100A10 (S100 calcium binding protein A10)
- ITGA5 (integrin subunit alpha 5)
- AKAP13 (A-kinase anchoring protein 13)
- RPL32 (ribosomal protein L32)
- MATR3 (matrin 3)
- ARRDC3 (arrestin domain containing 3)
- GAPVD1 (GTPase activating protein and VPS9 domains 1)
- RSAD2 (radical S-adenosyl methionine domain containing 2)
- RIGI (RNA sensor RIG-I)
- BSG (basigin (Ok blood group))
- HYCC1 (hyccin PI4KA lipid kinase complex subunit 1)
- SERPINE1 (serpin family E member 1)
- GANAB (glucosidase II alpha subunit)
- SOS2 (SOS Ras/Rho guanine nucleotide exchange factor 2)
- RAB1A (RAB1A, member RAS oncogene family)
- FLNB (filamin B)
- MARCKS (myristoylated alanine rich protein kinase C substrate)
- NFKB1 (nuclear factor kappa B subunit 1)
- DNAJC1 (DnaJ heat shock protein family (Hsp40) member C1)
- SEC61G (SEC61 translocon subunit gamma)
- CCNI (cyclin I)
- EIF4A1 (eukaryotic translation initiation factor 4A1)
- DEK (DEK proto-oncogene)
- ACVR1 (activin A receptor type 1)
- UBE2H (ubiquitin conjugating enzyme E2 H)
- SOD2 (superoxide dismutase 2)
- CUL4B (cullin 4B)
- TNFRSF10B (TNF receptor superfamily member 10b)
- PABPC1 (poly(A) binding protein cytoplasmic 1)
- FYN (FYN proto-oncogene, Src family tyrosine kinase)
- HNRNPA1 (heterogeneous nuclear ribonucleoprotein A1)
- MSANTD3 (Myb/SANT DNA binding domain containing 3)
- S100A9 (S100 calcium binding protein A9)
- AKT3 (AKT serine/threonine kinase 3)
- THOC2 (THO complex subunit 2)
- RPS4X (ribosomal protein S4 X-linked)
- LAMC1 (laminin subunit gamma 1)
- ARL8B (ARF like GTPase 8B)
- RLIM (ring finger protein, LIM domain interacting)
- RSRC2 (arginine and serine rich coiled-coil 2)
- NFAT5 (nuclear factor of activated T cells 5)
- DSCAM (DS cell adhesion molecule)
- RPS27A (ribosomal protein S27a)
